SA-424170
Homo sapiens, Harmonizome dataset LINCS L1000 CMAP Chemical Perturbation Consensus Signatures

Set type: small molecule perturbation
Association: gene-small molecule associations by differential expression of gene following small molecule perturbation
Measurement: gene expression by L1000 assay

Increased expression (1):
- MAP7 (microtubule associated protein 7)
